Organism: Homo sapiens
Source: Enrichr library LINCS L1000 Chem Pert
Set type: genes differentially expressed after treatment with a drug or compound
Resource: https://clue.io/

Up-regulated or higher (97):
KEAP1, DTL, ALAS1, EXOG, ACOX2, CHRDL1, ZNF586, MIF, C10orf95, CACNA1D, GTF2E2, ALDOB, AP1G2, CCDC6, CACYBP, ELP4, GAP43, GLI2, DDX52, CEP85, DMTN, IL6ST, DAG1, DHRS12, AVEN,
BEST2, SLC2A6, LSM14A, PTPN6, FAM53C, BAX, DNMT3L, CHIT1, AKR1C3, SPAG7, ACOX3, MAP3K4, APIP, EMG1, GHR, POGLUT2, DYNC1LI1, PLS1, STK10, PTPRF, ZNF862, ADH5, APMAP, CDKN2A, PIGF,
PRCP, ARL4C, DNAH6, LMX1B, CORO1A, TMEM97, ESYT1, ATP5PF, PRKCQ, CA12, CRISP1, AOC3, B9D2, ENPP1, DICER1, GNAQ, GNAI3, IKBKB, CLASP2, BABAM2, RAB3GAP2, FAS, ANXA11, CDC14B, PTK2B,
C11orf71, DPT, FRS2, TMEM230, HLA-DRA, CA5BP1, CHMP6, ARPP19, HS3ST1, OSGIN1, EDDM3B, EPHA3, ATN1, WASHC3, ANKRA2, CCDC59, LST1, GADD45A, APOE, NOTCH1, FIS1, GNB5

Down-regulated or lower (86):
ZMYM2 ING1 PGRMC1 POLR1HASP ANXA2P3 DICER1 BPHL NR4A2 ULK2 FERMT2 AKR7A3 CLINT1 PRDM5 MOG HTR2C JPT2 PTMA PPP1CA BAD UMPS HSPG2 ASB9 MYO1F BCKDHB MYL9
IGF2R NUP210 SLC3A2 RTN3 OXCT1 TUBB6 AURKA MFNG ZNF839 GLOD4 EAF2 GPR161 NRCAM ZP2 CYP2A7P1 CYP1A1 AMH CDC42 CCNP PRKCI KCNJ13 B3GALT1 EXT1 CD24 BICD2
BRD4 CAD SPTAN1 ACSL5 YRDC MVB12B HILPDA TEAD3 ITCH AKAP9 P2RY13 ATP8B2 C2CD2 NUDT2 ALOX5AP INF2 LILRB3 CHRD AKT1 TG NPAS2 RB1 SMNDC1 TIMM17B BMAL1
ADGRE5 CNOT6 NRP1 CDKN2D PKLR DENR KARS1 ZNRF4 RBM48 SLC25A46 IGFALS

Gene set: CPC008 VCAP 24H-vorinostat-10.0
